Organism: Homo sapiens
Source: Enrichr library RummaGEO DrugPerturbations 2025
Set type: genes differentially expressed after treatment with a drug or compound
Resource: https://rummageo.com/

Up-regulated or higher (1222):
AAK1, ABCA3, ABCB10, ABCC1, ABCC8, ABCG2, ABHD2, ABHD5, ABI2, ABLIM1, ACAA2, ACADM, ACBD3, ACSL3, ACSM3, ACTR2, ACTR3, ACVR2B, ADAMTS3, ADAT1, ADCY1, ADCY8, ADSS2, AFDN, AGO4,
AGXT, AHCTF1, AHI1, AIG1, AKR1B10, ALDH2, ALDH7A1, ALG10B, ALMS1, ALPK3, AMZ2, ANKEF1, ANKH, ANKRD34B, ANKRD36C, ANLN, ANP32E, ANTXR1, AP1S2, APH1A, APPL1, ARFGEF3, ARHGAP30, ARID5B, ARL3,
ARL8B, ARMCX4, ASAH2, ASAP2, ASCC3, ASH1L, ASNS, ASPH, ASPNAT, ASTN1, ASXL2, ATAD3C, ATF6, ATMIN, ATP1B1, ATP2A2, ATP2B4, ATP5MG, ATP6AP2, ATP7A, ATP9A, ATPAF1, ATRN, AUTS2, B2M,
B3GALNT2, B4GALT1, B4GALT3, BAMBI, BARD1, BBS10, BBX, BCHE, BDP1, BEND4, BEX2, BEX5, BICD1, BKGD, BLTP3B, BMAL2, BMP7, BRAF, BRCA1, BRI3BP, BRIP1, BSN, BTBD7, C11orf87, C14orf93,
C1orf21, C2CD5, C2orf72, C3orf38, C5orf15, C5orf34, CACYBP, CADM2, CAMK2D, CAPN7, CARD16, CARD18, CARNMT1, CASP8AP2, CATSPER2, CBLN2, CBLN3, CBX5, CCDC14, CCDC15, CCDC169-SOHLH2, CCDC18, CCDC57, CCDC74B, CCDC77,
CCNG1, CCNH, CCP110, CCSAP, CD24, CD47, CDC25A, CDC42BPA, CDC42EP3, CDC6, CDC7, CDCA7, CDH19, CDH4, CDK2, CELSR3, CENATAC, CENPF, CENPV, CEP126, CEP152, CEP170, CEP20, CEP295, CEP350,
CEP41, CEP43, CEP57, CEP85, CEP85L, CERS6, CETN2, CFAP126, CFAP161, CFAP263, CFAP44, CFAP69, CFL2, CGGBP1, CHD1L, CHML, CHORDC1, CHPT1, CHRDL1, CHST11, CHST3, CHTOP, CIART, CITED2, CKAP2L,
CKMT1A, CKMT1B, CKS1B, CLCN6, CLDND1, CLEC2D, CLIC4, CLIP4, CLMN, CNIH4, CNST, CNTLN, CNTN4, CNTN5, CNTNAP3, COG2, COL12A1, COL23A1, COLEC11, COX20, COX6C, COX7A2L, CPE, CPSF6, CREB1,
CREBZF, CRISPLD1, CRISPLD2, CRYZ, CSNK2A2, CSPG5, CSPP1, CST3, CTDSPL2, CTSL, CTSZ, CUX2, CYP2C19, CYP2E1, CYP46A1, DAND5, DARS2, DAZ4, DBF4, DCBLD1, DCLRE1B, DCP1A, DDAH1, DDHD2, DDX11,
DDX55, DDX6, DEGS1, DENND10, DENND4A, DENND4B, DENND4C, DENND5B, DGUOK, DHX33, DHX57, DHX9, DIAPH2, DIPK1B, DIPK1C, DIPK2A, DIXDC1, DLG1, DLX1, DMAP1, DMRTA2, DMTF1, DNAH1, DNAH14, DPYSL5,
DSC3, DSN1, DSTYK, DTL, DUS4L, DUSP12, DUSP4, DYNC2I2, DZIP3, E2F7, E2F8, EBF3, ECHDC1, EDA, EDEM3, EFNA5, EFNB2, EGFR, EHF, EIF3E, ELAPOR2, ELK4, ELOVL2, EME1, EML4,
EMP2, EMSY, ENPP1, ENTREP2, EPHA3, EPHA6, EPHA7, EPHB2, EPM2AIP1, EPRS1, ERGIC2, ERLEC1, ERMAP, ERMARD, ERMP1, ERO1B, ERVW-1, ESF1, ESRP1, ETAA1, ETFRF1, ETV3, EXO1, EXTL2, F2R,
F8A1, FAM107B, FAM133A, FAM149A, FAM169A, FAM184A, FAM20B, FAM20C, FAM76B, FANCG, FAR1, FAXC, FBF1, FBXL4, FBXO11, FBXO15, FBXO38, FBXO5, FCHO2, FERMT2, FIGNL1, FKBP1A, FKBP5, FLRT2, FMOD,
FOXN2, FOXO3, FOXP1, FRA10AC1, FRMPD3, FRYL, FSBP, FUBP1, FUCA2, FUZ, FYN, FYTTD1, G3BP1, G3BP2, G6PC3, GABRA5, GABRG3, GAGE12F, GAGE2E, GANAB, GAREM2, GBA1, GCLM, GCNT1, GCSH,
GDAP1, GDNF, GEMIN5, GHITM, GKN1, GLRB, GLRX, GLT8D1, GMNC, GNAI1, GNAL, GNB4, GNG4, GNPAT, GNPDA2, GOLM2, GPR135, GPR137C, GPR161, GPRASP2, GREB1, GRID1, GRIK5, GRIN3A, GRK5,
GTF2A1, GTF2E1, GTF2H5, GTPBP10, GUF1, GULP1, GXYLT1, GZF1, HACD3, HACE1, HADHA, HAUS3, HAX1, HBS1L, HDAC2, HEATR1, HEATR5B, HEBP2, HECA, HELLS, HERC1, HGD, HIF1A, HIP1, HJURP,
HLTF, HMBOX1, HNRNPA3, HNRNPU, HOMER2, HPRT1, HRK, HSF2, HSP90B1, HSPA12A, HTRA1, HYAL2, ICA1L, ID4, IDH2, IDS, IFT122, IFT172, IFT80, IFT81, IGF1R, IGFBP2, IGFBP3, IGFBP5, IGSF9,
IL17RD, IL1RAPL1, IL3RA, ILDR2, ILF2, INO80D, INPP5F, INTS2, INTS3, INTS6L, IPMK, IPO7, IPO9, IQCB1, IQGAP2, IQGAP3, IRS1, IRS2, IRX6, ITGA6, ITPRID2, IVNS1ABP, JAG1, KANSL1, KAT14,
KAT2B, KBTBD11, KCND2, KCND3, KCNG1, KCNQ2, KCTD3, KCTD6, KDM1A, KDM3B, KHDC4, KHDRBS1, KIAA1143, KIDINS220, KIF11, KIF15, KIF20B, KIF22, KIF23, KIF24, KIF27, KIFAP3, KLF11, KLF5, KLHL11,
KLHL12, KLHL23, KLHL27, KLHL42, KNDC1, KNL1, KNTC1, KPNA4, KRTCAP2, KSR2, LAPTM4B, LARS1, LATS1, LCLAT1, LDLR, LDLRAD3, LEF1, LGI2, LHX4, LIFR, LIN52, LIN7A, LIN9, LIX1L, LMBRD2,
LMNB1, LNPEP, LNX1, LONP1, LPGAT1, LPP, LRIG1, LRP11, LRP8, LRRC39, LRRC7, LRRC8D, LRRCC1, LRRFIP2, LRRK2, LRRN1, LRRTM4, LUZP2, LYRM2, LYST, LZIC, MAF, MAFG, MAGEA10, MAGEC1,
MAGED2, MANEA, MANF, MAP3K20, MAP3K21, MAP3K7, MAP4K5, MAPK1IP1L, MARCKS, MARK1, MASTL, MAT2A, MATCAP2, MATR3, MBLAC2, MCFD2, MCM4, MCM7, MCM8, MDN1, MED13L, METAP2, METTL16, METTL3, METTL5,
METTL6, MFHAS1, MGME1, MGST1, MIA3, MICAL2, MIMS2, MINDY2, MIPOL1, MIS18BP1, MLH3, MMP1, MMP12, MMS22L, MNS1, MOB1B, MOB4, MORN4, MPDU1, MPV17L, MPZL1, MRE11, MRPL18, MRPS25, MSH5,
MSH6, MSI1, MSTO1, MTA3, MTARC2, MTCL2, MTHFD2, MTMR2, MTR, MTURN, MTX3, MYB, MYL3, MYO9A, NAA11, NAALAD2, NAB1, NAMPT, NAP1L1, NAP1L2, NAV1, NAV2, NBEA, NBEAL1, NBPF10,
NCAPD3, NCOA1, NCOA4, NCSTN, NDUFA10, NEDD9, NEK4, NEMP1, NEMP2, NEO1, NETO1, NETO2, NEURL1B, NEXMIF, NF1, NFAT5, NFE2L3, NFU1, NFYB, NHLRC1, NHLRC2, NIPA1, NIPSNAP2, NKTR, NKX3-1,
NLGN1, NLGN2, NLRP4, NOL11, NOP56, NOPCHAP1, NOVA1, NPIPB5, NPTX2, NQO1, NR1D2, NR2C2, NREP, NRP1, NRSN2, NRXN3, NSD2, NSD3, NSFL1C, NT5DC1, NTNG2, NUCKS1, NUDT1, NUDT11, NUF2,
NUP107, NUP133, NUP210, NUSAP1, NVL, NXT1, OCIAD1, OGT, ONECUT2, OOSP1, OPHN1, OPRK1, OR2M3, OR52K1, OR8A1, ORC3, ORC5, OSGEP, OTULINL, OXA1L, OXCT1, OXSR1, PAAF1, PACRGL, PALB2,
PALM2AKAP2, PANK1, PARN, PARP2, PARVA, PATL1, PBRM1, PBX1, PCBP1, PCDH17, PCDH20, PCDH7, PCDHAC2, PCDHB11, PCDHB13, PCDHB14, PCDHB2, PCDHB5, PCDHGA10, PCDHGA4, PCDHGA5, PCDHGB1, PCDHGB4, PCK2, PCLO,
PCMTD1, PCNA, PCSK5, PCYOX1, PCYOX1L, PDCD6IP, PDE4D, PDE6D, PDE7A, PDGFC, PDHB, PDIA4, PDIA6, PDPK1, PDS5B, PDZD4, PDZRN3, PEDS1, PEG10, PELI2, PEX2, PGAP1, PGBD1, PHC3, PHF10,
PHF6, PHIP, PHKB, PHLDB1, PHLDB2, PHTF2, PHYH, PI4K2B, PIAS1, PIGK, PIK3R1, PIP5K1A, PIR, PKDCC, PKNOX2, PLCB1, PLP2, PMS1, PNPT1, POGK, POGZ, POLA2, POLK, POLR2J2, POLR3C,
POLR3F, POTEC, POU2F1, PPFIBP1, PPIH, PPIL4, PPM1A, PPP1R12B, PPP2R2C, PPP2R3B, PPP3CB, PPP3R2, PPP4R3B, PRAC1, PRELID3B, PREPL, PRIM1, PRKAA2, PRKAB2, PRKAR1A, PRKAR2A, PRKAR2B, PRKCQ, PRKD2, PRKDC,
PRMT5, PRNP, PRPF3, PRPF38B, PRRC1, PRRT2, PSAT1, PTBP2, PTCH1, PTGER4, PTGFR, PTGFRN, PTGR2, PTPN9, PTPRJ, PTPRN2, PUM1, PUM2, PUS7L, PXK, PYGL, PYGO1, QKI, RAB11FIP2, RAB27A,
RAB30, RAB33B, RAB39B, RAB3B, RAB3IP, RAB40A, RAB4A, RABGAP1L, RAD17, RAD51C, RAD54L2, RAI14, RALYL, RAPGEF1, RASEF, RASSF3, RBBP5, RBM12B, RBM23, RBM24, RBM5, RBMX, RBMXL1, RBPJ, RBPMS2,
RCAN2, RCCD1, RCOR3, RDH14, REEP1, RELN, REPS1, RESF1, RET, RETREG1, REV3L, REXO5, RFC4, RFLNB, RFWD3, RGL3, RGS17, RGS5, RHBDD1, RHOA, RHOBTB3, RHOQ, RHOU, RIMKLB, RMP64,
RNF115, RNF146, RNF157, RNF169, RNF2, RNF24, RNGTT, ROBO1, ROCK2, RORA, RPAP2, RPL22, RPN2, RPRD1B, RPRD2, RPS4X, RRAD, RSPO4, RTKN2, RTN1, RTN4RL1, RUMY4, RWDD1, RYBP, RYK,
RYR3, S100PBP, S1PR3, SACS, SALL2, SAMD5, SANBR, SASH1, SASS6, SATB2, SAXO6, SBF2, SCAF8, SCCPDH, SCD, SDC2, SEC22C, SEC23B, SEC24C, SEC63, SEL1L, SELENON, SEMA5A, SEPTIN14, SEPTIN3,
SERINC5, SERPINE2, SERTAD4, SESN3, SESTD1, SETBP1, SETD2, SETD5, SETDB1, SETX, SF3B1, SF3B4, SFMBT1, SFRP1, SGO1, SH2D3A, SH3PXD2A, SH3PXD2B, SH3YL1, SHISA6, SHPRH, SIMC1, SIPA1L2, SKA2, SKAP2,
SLC10A4, SLC15A4, SLC16A6, SLC16A9, SLC1A1, SLC1A3, SLC23A1, SLC25A36, SLC25A37, SLC26A2, SLC27A3, SLC29A2, SLC35F5, SLC36A1, SLC41A1, SLC43A1, SLC44A1, SLC4A2, SLC4A4, SLC4A7, SLC6A11, SLC7A11, SLCO2A1, SLF2, SLMAP,
SMAP1, SMC4, SMG1, SMG7, SMOC2, SMURF2, SNAI2, SNCG, SNRNP27, SNX10, SNX3, SNX9, SOAT1, SOCS2, SOCS4, SOD2, SORBS2, SOS1, SP4, SPDYE2, SPG11, SPIN4, SPNS1, SPOCK1, SPTSSA,
SRD5A3, SRR, SRSF2, SSH1, SSX2IP, ST6GAL1, ST6GALNAC1, STAMBPL1, STAT5B, STBD1, STEAP2, STK35, STON2, STT3B, STXBP5, STXBP5L, SUCLG2, SUCO, SUDS3, SUPT16H, SUPT7L, SUSD4, SUZ12, SYNE2, SYT17,
SYT4, TADA1, TAF1L, TAF5, TAF5L, TAF7, TAF9B, TAOK1, TARBP1, TARDBP, TBC1D20, TBC1D32, TBC1D5, TBL1X, TBL1XR1, TBL1Y, TBX20, TCAIM, TCEA3, TCERG1, TCERG1L, TCP1, TCTN1, TCTN2, TENM2,
TENT4A, TESMIN, TET3, TEX264, TEX9, TF, TFPI, TGFBR3, TGOLN2, THADA, THEM4, THRA, THRB, TIA1, TIAM2, TIGD1, TIPRL, TLN2, TM4SF1, TMCC1, TMCO1, TMED7-TICAM2, TMEFF2, TMEM106B, TMEM183A,
TMEM230, TMEM260, TMEM39A, TMOD2, TMPO, TMPRSS4, TMSB15C, TMTC1, TMTC2, TMTC3, TMX4, TNFRSF19, TNKS, TOGARAM1, TOMM70, TOP2A, TOP2B, TOPBP1, TOX4, TP53BP1, TP53I11, TRA2B, TRAM1, TRDMT1, TRIB2,
TRMT13, TRNP1, TRNT1, TRPM7, TRUB1, TSEN15, TSPYL4, TTC13, TTC17, TTC21A, TTC29, TTC5, TTC6, TTF2, TTLL6, TUB, TUBA1A, TUBA1B, TUBB4A, TUBE1, TULP4, TUT7, TXLNB, TXN2, TXNDC12,
TXNDC16, UBA3, UBE2J1, UBE2Q2, UBXN4, UFL1, UGDH, UGP2, ULK2, UNC80, UPF2, USP13, USP37, USP45, UTP25, UTRN, VAMP2, VAMP7, VASH2, VCX, VCX3A, VHL, VIPAS39, VIRMA, VLDLR,
VPS13A, VPS26B, VPS72, VSIG10, WASHC3, WDHD1, WDR31, WDR35, WDR48, WDR6, WDR72, WDR76, WEE1, XAGE1A, XNDC1N, XPO7, XPOT, XPR1, XRN1, XYLB, YY1AP1, ZBED3, ZBED6, ZBTB10, ZBTB11,
ZBTB24, ZBTB33, ZBTB35, ZBTB37, ZBTB44, ZBTB49, ZBTB5, ZC2HC1A, ZC3H11A, ZC3H6, ZC3HAV1, ZC4H2, ZCCHC3, ZCRB1, ZDBF2, ZFAND1, ZFP62, ZHX1, ZIK1, ZKSCAN2, ZKSCAN8, ZMAT1, ZMYM1, ZMYM2, ZMYND11,
ZNF107, ZNF148, ZNF165, ZNF184, ZNF195, ZNF197, ZNF232, ZNF248, ZNF292, ZNF300, ZNF354C, ZNF362, ZNF367, ZNF385B, ZNF41, ZNF445, ZNF449, ZNF492, ZNF496, ZNF502, ZNF518B, ZNF519, ZNF560, ZNF578, ZNF595,
ZNF619, ZNF621, ZNF638, ZNF639, ZNF664, ZNF665, ZNF671, ZNF678, ZNF687, ZNF704, ZNF717, ZNF727, ZNF738, ZNF75A, ZNF75D, ZNF772, ZNF835, ZNF844, ZNF883, ZNF891, ZSCAN12, ZSCAN18

Down-regulated or lower (1224):
LDLR, BSPRY, TOMM6, C6orf89, MYL12A, NOSTRIN, BOP1, TM9SF2, TOX4, ACP2, SPECC1L, FBXO42, FSTL1, CERK, STX4, GALNT10, RTF1, JPT1, YIPF2, PPP1R14C, CAB39L, CERS4, DVL1, GFPT1, CRYAB,
MRPL43, EPN3, CFAP298, PLEKHH1, PRDX2, ERBB3, ABCA7, ILRUN, RGPD3, DHRS7, TALDO1, DGKH, PLEKHG4, MED18, SHROOM3, MSRB1, FRAS1, MIB1, SNRNP200, DNPH1, CSNK2B, SERINC2, HOXC13, DDTL, DDIT3,
ZNF552, HRAS, HMGCS2, HLA-E, MCCC2, C1RL, HSBP1L1, AMACR, EGF, HPN, MRPL44, MAGEA12, BRMS1L, NUP62, NOSIP, HOXB6, RIPK4, ISYNA1, RAB17, SELENOM, APRT, MAP2K2, CYSTM1, MNX1, ABL1,
MRPL34, NADK, SLC37A1, H2BC15, MYL9, EEF2K, ZNF317, ZMIZ2, DOHH, SLAIN1, SYNJ2BP-COX16, PRKAA1, ABAT, TBC1D24, PGC, PHF23, HOXC6, CADM1, QSOX1, EMC10, NOC4L, ARHGAP10, ASMTL, IRF7, ITSN1,
DHRS2, SLC12A7, PNPLA6, CRACR2B, STEAP1B, VPS37B, PARP10, RRP1B, CDH26, PARP8, GUCY1A1, PPP6R2, USP5, FYCO1, STAT5A, PDCL3, SRMS, CFAP97, CAPNS1, PRMT2, LONRF2, EPS8, MEPCE, LNX2, TPRG1L,
SHKBP1, MRPS27, ATP6V0D1, CA12, RNF138, C19orf53, PIK3R3, IMP4, FBL, TSPAN4, COASY, IFITM2, RCC1L, AKAP8, MAP2K3, VASN, MCF2L, AFMID, NECTIN2, PIEZO1, PPIL2, CHMP7, PFKL, TOMM40, MXRA8,
JPT2, NDUFA13, HERC3, GGT1, SIDT2, HFE, ATP8A1, MAP1LC3B, URB1, ACOT9, ABHD18, DEAF1, TSC22D3, REXO1, CNNM3, PSMC4, TMEM131L, MRTO4, SAP18, GUCD1, INTS13, STAT3, PDXK, IRF2BPL, FLCN,
ARMCX3, BAG6, TPMT, KRT8, GNL1, VPS18, CNNM4, DHX16, MLXIP, ATG13, GSTT1, ALKBH3, ADD3, PFN1, MAPK13, RHPN2, MAP4K4, CYB561, KRT19, MPP3, POLR2F, XRCC6, MRTFA, YIPF3, MALL,
R3HDM4, MRPL54, COLGALT2, COQ8B, MLLT1, MRPS18B, TMC4, LENG9, SH3GL1, PLEKHA6, ABCF1, MID1IP1, CDIP1, DDA1, ABTB2, NOL3, UQCRFS1, PITPNM1, NDUFA7, DGLUCY, TXNL4A, LIMK2, ST3GAL1, ARMC6, FRY,
KIAA1671, ERBB2, RSL1D1, NCDN, WDR18, FAM32A, CAPN1, TSSC4, SSNA1, SLC25A21, DUSP3, MRPL49, SLC10A7, PTK6, PLXNB2, KLKB1, TBC1D3I, ZDHHC7, UFM1, GASK1B, UBA7, CRYBG1, BIN1, ESCO1, MRPL57,
DHCR24, TTC39A, MRPS34, CXXC1, DOCK3, SACK1F, PPP1R37, KIAA0930, DENND1C, EXOC2, EPPK1, RCBTB2, COLGALT1, PSMC3, MTCH1, SUFU, TRMU, MARVELD3, DYRK1B, ERC2, PGPEP1, CD2BP2, CORO1B, RTL6, MICU2,
APOL3, OBSL1, PSMD8, MEA1, RPL36, AIFM1, CRB3, STAP2, NPM1, SERBP1, SH3GLB1, LAMP1, JAG2, OSBPL2, SLC25A30, SLC9D1, PPP2R5D, LENG8, INPP5J, NDUFS7, FGFR3, CYP2U1, TP53INP2, POLR3H, SLC9A2,
NAT9, CDPF1, RANBP10, TPBG, RBFOX2, FAM222B, ARF3, ARID5A, SNX8, RALY, CSTB, APMAP, ITGA5, CHDH, H3C7, CNTN3, MEAF6, PDZD2, SLC38A1, EGFL7, CLN5, ZBED4, NLE1, RPS26, ATG4A,
H1-2, PLEK2, TSEN34, GSTK1, FLOT2, TMEM164, CHD4, PFDN6, LGMN, GRK1, PDAP1, PLXNA1, SYBU, RWDD2A, PLK2, TPM2, KREMEN2, CLPB, TRIM5, SCRIB, ARHGEF38, NUP188, TRPM4, SLC22A23, RPP21,
SPRYD4, TPD52L1, DUS1L, MBNL2, TMED1, BOK, ZC3H12A, YIF1B, PEX26, LDHB, C19orf25, SMARCE1, PPFIBP2, ZNF524, ALG11, DPP3, RPL27A, MCMDC2, MYO6, DCTN2, ADRA2A, FKBP15, AGPAT1, RFX5, PLXNB3,
APP, RDH11, SLC45A3, KIAA1191, URI1, TRAPPC8, SLC39A7, TRIM56, SERPINB6, TMEM129, TJP3, HOXB5, GNB2, PTK7, COTL1, SGSM3, SLCO4A1, TMBIM1, MRPS18A, CYB5R3, MIURF, FKBP4, HDGFL2, SKI, F8A3,
EHD4, ARVCF, DEF8, FBXO31, FAM13C, GNMT, RORC, GTSE1, MICALL1, MLF2, IGFL4, H2AX, SMIM14, RPH3AL, ARHGAP45, EPN1, COL6A1, ADGRL1, TOLLIP, H2AJ, POF1B, TSPAN15, NSMCE1, SBNO2, MAP3K6,
RFXANK, CNOT11, BLNK, SCARF2, TRMT2A, UPF1, BRPF3, IMPDH1, H2AC7, SEC11C, SEC24D, SPOUT1, CHD7, GAGE13, BICD2, BTBD2, TLE1, HPGD, FZR1, NUDT22, LPAR6, CLCN3, ARRB1, GAS2L1, AP2A1,
EPS15L1, CSRP1, CLIC1, AMDHD2, AQP3, LRRC59, H2AC6, ARFGAP3, MAP1S, PHF11, SLC6A4, DUSP16, EIF5B, ASRGL1, CLDN4, CEMIP2, AP1AR, IGF2R, TMEM192, BORCS6, RAB37, COMT, PWP2, PRR5, SEMA6A,
PABIR1, PRSS8, PES1, GRTP1, NUDT19, SWAP70, ALG5, F8A2, ANO7, RPS15, PARP4, CCAR2, CNDP2, BCL6, SLC25A6, MRPL13, SUSD5, UBE2L3, HMG20B, TCTA, CISD3, DNM2, EEF2, ARFGAP2, TFAP2C,
CSRNP3, LRP12, CHMP1A, ABCC6, TDP2, NDUFA11, SPG7, SMIM12, EID1, TMEM184C, RRP7A, HLA-B, CACTIN, AKT2, MKNK2, TTLL12, BANK1, RPL7A, RHOC, SURF6, RANGAP1, ALPK3, BCR, CASTOR2, GGT7,
H2BC21, TBCD, PLPP2, NECTIN4, ACLY, REXO2, DDR1, PROM2, COA4, SNAP29, PRPF31, ANKRD13A, CLSTN1, FAM53B, SAMM50, SYTL2, TIMM21, VARS1, TGM2, FBXW5, ST14, USP53, H2AC25, DPYSL3, VPS51,
CRIP2, RGS3, GNAQ, RPL7L1, VRK3, MDK, MMS19, SRPRA, CKB, DOCK9, TANC1, SFTPA2, TENM1, CTRB2, GCNT2, EIF3J, GIPC1, RTCB, MAZ, THOP1, TSPO, KRT18, CLU, FAM162A, KCNN2,
TUBA1C, PSTPIP2, L3MBTL2, RPL13A, GPX8, TNRC6B, UQCR11, CLEC11A, FAM13A, ASPHD1, IPO5, AP5B1, AP1B1, PLIN3, AKT1, PDGFB, MOCS1, KLHL36, MEST, RPL18A, ARHGEF37, AHNAK, ZNF587, COQ4, TMPRSS2,
SUN2, MAP3K11, PLEKHJ1, ECSIT, SPATA31A7, PCID2, PPP1R12C, CUL4B, RBBP8NL, CD2AP, HOXC12, EIF3K, HLA-A, BTN2A2, DGCR2, TRIM26, NACC1, MBTPS1, TMEM63B, STAT2, MAPK6, SGSM1, TMEM120B, COL4A6, PGAM5,
BCCIP, TBCC, IRF3, RPS6KB2, DUSP8, XAB2, TJP1, POLR2E, TAC4, MARVELD1, RAB3D, APOL2, CFDP1, RNF126, SARS2, SCAND1, NTMT1, PNPO, YWHAG, TOX3, MRPL4, NIBAN2, PHTF1, TADA2B, ETFB,
KLHDC4, RCBTB1, RELCH, MAPK8IP2, GAPDH, TP53INP1, RIC8A, SOWAHB, DDC, DNAJC5, POLR2I, ALDH1A3, LTBP4, FAM120A, TRPC4AP, UNC5A, VTA1, PEX16, NEDD4L, LRRC1, PRG2, FADS2, WWP2, AMOTL2, AFF1,
POLGARF, SAMD9, HDAC10, RPS19BP1, VEZT, PTBP1, DBNDD1, EIF3B, PI4KA, TXNL1, DNAJB2, ERVMER34-1, AK3, UBXN6, PLEKHG2, PLA2G4F, MBD1, TRADD, POLR3E, KCTD5, MAPKAPK3, TACC3, CHMP1B, SNRPA1, PIGQ,
CSNK1E, COPG1, GATAD2A, CHRNA2, RBM42, CD320, SNN, TBC1D4, CCDC106, NDUFV3, WDR46, FXYD3, POLRMT, RBBP8, TXN2, USP32, RNASEH2A, FAAP20, GCC1, POTEF, HDHD5, RPLP2, PEPD, PRMT6, SFXN3,
AZGP1, COL1A1, HSPA1B, FAU, GALC, NIPAL3, GAREM1, CARD10, ALDH16A1, ENTPD6, GNA11, ADI1, LSM4, ZFP36, UBE2G2, THAP7, KLF7, MRPS5, CAMSAP3, EEF1AKMT1, PACSIN2, ZBTB17, NHERF2, LETM1, TIMM13,
MYL6, HLA-C, PRRT1B, CALD1, VDAC1, GNPDA1, ZNHIT2, LARGE2, BSDC1, DDX49, OR4F17, AURKAIP1, TMSB10, DAXX, ACADS, DMAC2, SCARB1, RNASE1, SPART, VASP, H2BC11, WBP4, GSE1, SETD7, HOXB13,
DDAH2, ACTR1A, PARG, SLC25A1, KLRG2, H1-0, ID1, ZFYVE21, ELOF1, RLN1, NAPRT, MAP1LC3B2, NLRP2, PSMB8, SNRPN, NPDC1, ALS2CL, TANGO2, PSD3, CIAO3, CGN, CUL7, MED15, ADAM2, KIFC1,
SLC27A5, MPST, REPS1, TLE3, PEX10, CSNK1D, SBF1, NOL7, TAB3, ACSL4, MCAT, PSMD3, DPP9, MACROH2A1, MRPS7, GAMT, TCF7L1, DGKA, PPM1L, LASP1, H4C15, REX1BD, NFE2L1, OAZ1, UBE2M,
ARHGEF16, CCDC86, S100A9, PXDN, FBXO7, DUS3L, LSM6, UBE2J2, PPP2R2A, MAU2, ARGLU1, GAS2L2, SDC4, GTF2F2, PQBP1, RNF145, TMEM45B, SELENBP1, BCL2L1, ARG2, LYPLA2, GATD3, TRIM38, CUL4A, SLC7A5,
MICA, ATP6V1E1, ILF3, LOC112694756, SNAPC2, GCAT, RNF185, TNFSF13, CELSR1, TUBB2A, ARF6, RAB26, ARRDC1, DHCR7, SLC25A29, SOX8, TRPM2, YAP1, EME2, DIP2A, TRAPPC14, TNS2, ARHGAP17, BDH2, NOTCH3,
INHBB, HNRNPM, BLTP2, SQOR, HES4, PURA, MINPP1, ADGRE5, TAPBP, SKIC2, SGMS2, PABPC4, PGAP6, LAMA4, CAMTA2, ADAMTS1, MSN, KANSL3, MARK2, OSBPL10, DPP4, ATP11A, TUBGCP6, TRIP12, PEX11A,
ISG15, HSD17B10, FAM174C, LRATD2, STK11, SCYL1, DNAAF3, LMBR1, MBOAT7, GPR158, SLC44A4, GLIS2, MYDGF, SEC61A1, EFNA3, MYCBP2, KIAA0513, PKP3, NR1H2, MTA2, FAM114A1, NOP16, DAPK3, PKN1, NHSL3,
ZFAND3, FARSA, ADARB1, COX5B, CTU2, TBKBP1, MINDY1, SLC44A2, BCAP31, ZC3H7B, NEK3, PPP1R10, MCM3AP, EPHX2, CBR1, NFKB1, DOT1L, NOC2L, PPP1CA, EPS8L2, SH2D4A, TNPO2, POLDIP3, APOBEC3F, FBXL16,
UBAC2, ZNF24, FBXL18, LPCAT1, ARSD, CCND3, UBE2Z, USO1, FOLH1, POFUT2, TECR, CDHR4, CD82, MTMR3, HCN2, SLC25A43, PEG3, ANKRD29, BAG2, MTHFSD, ABCC4, FEV, MYBL2, GALNT15, GTPBP1,
DPEP3, PLD2, TRABD, SIRT2, ELOVL7, ING1, CSNK1G2, CAMK2N1, NCLN, GPS1, HAGH, IQGAP1, LUZP1, SLC6A6, GRAMD1A, FDX2, RPL18, TMEM184B, RAB9A, LSM10, MUSK, HECTD4, TCF25, ADAM18, DOP1B,
CIRBP, SUPT5H, ADAM9, TOM1, SLC9A1, ACOT2, RTL8C, EIF3D, ZCCHC14, KNSTRN, NPTXR, H2BC5, ZNF511, LATS2, EML3, PPP6R1, OSBP, LITAF, WIPI2, PHF3, ZNF276, OAZ2, MAGEA6, ROCK1, BECN1,
TRIM27, GATA2, DSPP, CTBP2, TXNRD2, MLLT3, GRB10, HSD3B7, ADGRG6, TMEM127, MAP1B, GUCY1B1, SIRAL1, CNN2, OSBPL3, HSPA4L, CCDC124, BHLHA15, GPRIN2, NAV3, TGFBR2, DNPEP, MRPL37, CDK8, RBM47,
ITGA1, SLC38A10, SND1, ARHGAP22, EFS, FKBP11, MMP24OS, SNX33, ZNF76, SCNN1A, AGPAT3, CD8A, VAT1, PRUNE2, CCND1, RTL10, SLC22A3, CTSB, TMA7, NPNT, RPL12, RPS6KC1, NARS1, USP22, MRPL17,
RGS2, RDH13, ELF5, EPHX1, ERGIC1, FNDC3A, RPL6, ENPP5, SLC25A25, GADD45GIP1, CANT1, EEF1D, CHMP4B, C6orf132, CTDP1, CTNNA1, TFPT, UTY, DYNC1H1, LSM14A, H3-7, BAIAP2, NACC2, SPTLC3, POLR2L,
ACSL1, TMEM88, PSMD5, TMEM161A, RPS2, PSMD2, ZBTB1, AARS2, MIDN, CDC34, GPNMB, PYM1, KEAP1, COL6A2, TTC38, USP9Y, SAPCD2, AP1M1, CYP39A1, H2AC11, EPHX4, GNB1, HID1, AP1S1, SEPTIN11,
NBPF1, BLVRB, GNPTG, HEXIM1, CCDC85C, MVD, LSR, PCYT2, NR2F6, ZNRD2, HECTD3, STX3, SPINT2, CYTH3, VCP, SLC19A1, KATNAL1, CCDC85B, ANAPC2, COQ5, ATP13A1, IDH1, H2BC4, FZD4, TASOR,
SPPL2B, GOLGA3, KDM4B, TMEM184A, EIF4G2, PRR15L, RBP5, PEX6, SUGP2, MB, CT45A1, METTL2B, GFRAL, ATP8B1, POLR1D, GLP1R, IRAK1, MYO1B, MRPL58, CNKSR1, SELENOO, DNAH3, EIF5AL1, NDUFA3, FAM50B,
MED16, MANBA, LRBA, SMOX, USP9X, TRAPPC10, ZNF324B, CYB5D1, S100A10, GRB2, GRAMD4, NDUFB9, ATF5, AKT1S1, CBX6, RNF10, AHCYL1, TRIM28, SGPP1, ELL, SRP68, KLHDC3, RNF6, NF2, REPIN1,
CES4A, PGRMC2, OGFR, BCL2L13, ITPRIPL2, SERF2, DEPDC1, RNPEPL1, HIP1R, AGRN, RBM19, AKNA, RHOV, THBS1, CAVIN1, CIAO1, LLGL2, MFSD12, COX6B1, MCCC1, ERVK3-1, RGL2, TM7SF2, H2BC12

Gene set: GSE147876,GSE147877 2 V 5 ENZALUTAMIDE HUMAN
Study: GSE147876, GSE147877
